Gene set: MGS566 Human mixed sex and age vast lat ISCU myopathy v healthy GSE48574
Species: Homo sapiens
Database: Enrichr library SysMyo Muscle Gene Sets
Study: GSE48574
Set type: genes differentially expressed in disease samples or models against controls
Resource: http://sys-myo.rhcloud.com/

Down-regulated or lower (90):
ALPK3, SMTNL1, AMFR, PHTF2, ARMCX1, KANSL1L, PCTP, BTBD3, FBXL4, CAV3, CSDE1, HOOK3, LSMEM1, MYLK4, ECPAS, DEPTOR, NEDD4, PCDH9, IPO7, SLC7A2, ST13, TACC2, ISCU, UBE2G1, PBXIP1,
UBQLN2, MTDH, WBP1L, KTN1, SLN, PTPN14, SERPINB1, HEXIM1, CD99L2, PGGT1B, ANO6, ATF1, SMTNL2, HNRNPH2, MYH1, RHOBTB1, LAPTM4B, PGM2L1, HAT1, CAP2, HS6ST2, ATP2A1, PWWP3B, MPPED2, RP11-127B20.2,
STMP1, NAP1L1, ACTN3, SMARCA2, NR1H2, LRIF1, PLCD4, ANKRD46, SETD7, POPDC3, PFKFB1, AR, NFE2L1, KCNN3, NUP35, GATM, RAP1A, PLP2, KLHL34, ORAI1, MLF1, JPH1, TSPAN3, LYSMD2, ZDBF2,
TOPORS, TMEM70, ANKRD2, RP11-480A16.1, ALG13, SH2D1B, LRRFIP2, RP3-425C14.4, GPD2, FSD1L, DDN, SEH1L, C1GALT1C1, TSPAN8, MYOM2
